CPC006 HEPG2 6H-pi 103 hydrochloride-11.1
Homo sapiens, Enrichr library LINCS L1000 Chem Pert

Set type: genes differentially expressed after treatment with a drug or compound
Resource: https://clue.io/

Up-regulated or higher (66):
AAK1, ABI2, ACTL7B, ADAM28, ADM, ADRA1A, ALDH4A1, ALG12, ARFGEF1, ARHGAP19, ARHGEF17, ARMH3, B4GALT3, BATF, BET1, BIRC2, CA3, CA4, CAPN1, CAPN10, CD6, CDC20, CEP63, CHD3, CHRDL1,
CHRNG, CLASP2, CLCN7, CLEC4A, CLPX, CLSPN, COL1A1, COMMD4, COPS8, CROCCP3, CUL9, CXCR5, CYP2C9, DKK3, DNTTIP2, DSG2, EBP, EFCAB11, EGFR, EIF4B, ELP4, ENTREP3, EPAS1, EPB41L2, FRS2,
GFAP, GNAI2, GNB5, HDAC6, HTR5A, IDH2, KCNQ2, LDB3, MKNK1, MLEC, MSX1, OXA1L, PNLIPRP2, PSMD10, RBM6, SGF29

Down-regulated or lower (28):
PSMD2, MELK, FRS3, ACOX1, ADCK2, HLTF, ABCG1, ARNT, NRP1, IFT81, ATP2B2, CPE, DFFB, DDX27, TRAM2, EED, ITFG2, BLMH, KLRC3, ADH5, SCP2, TMEM109, ATXN2L, ZSCAN12, ITGB4,
CALM1, HNRNPL, ZNF93
